Organism: Homo sapiens
Source: Harmonizome dataset NIBR DRUG-seq U2OS MoA Box Gene Expression Profiles
Set type: drug perturbation
Association: gene-drug perturbation associations by differential expression of gene following drug perturbation
Measurement: gene expression by RNA-seq

Increased expression (7):
FLOT1, PITX1, CDC20, PGP, ARHGEF39, ZNF425, MYL2

Decreased expression (26):
LRRN1, EMP2, CCDC152, JPT1, TUSC2, MOB4, PPP1R14C, NSMCE3, SUPT4H1, ATP6V1G1, MAGED4, OCEL1, BROX, VPS26B, ULK1, ADAM9, RASGRP2, DLL3, ELAVL1, CARD19, SPC25, FAM111A, SRSF6, ZNF655, ARHGEF26,
PTAR1

Gene set: BC-11-LL59_10uM
Dose=10uM, Riluzole, Glutamate Release Inhibitors;K(V)4.3 Channel Blockers;Cystine Glutamate Transporter Inducer;Sodium Channel Blockers targeting SCN5A, SLC1A1, SLC1A3, SLC7A11, KCND3 (Novartis, 5070)
Link: https://pubchem.ncbi.nlm.nih.gov/compound/5070
